# KDM2B

Organism: Homo sapiens
Source: Harmonizome dataset CM4AI KOLF21J CRISPRi Gene Perturbation Atlas
Set type: gene perturbation
Association: gene-gene perturbation associations by differential expression of gene A following perturbation of gene B
Measurement: gene expression by RNA-seq

lysine (K)-specific demethylase 2B. This gene encodes a member of the F-box protein family which is characterized by an approximately 40 amino acid motif, the F-box. The F-box proteins constitute one of the four subunits of ubiquitin protein ligase complex called SCFs (SKP1-cullin-F-box), which function in phosphorylation-dependent ubiquitination. The F-box proteins are divided into 3 classes: Fbws containing WD-40 domains, Fbls containing leucine-rich repeats, and Fbxs containing either different protein-protein interaction modules or no recognizable motifs. The protein encoded by this gene belongs to the Fbls class. Multiple alternatively spliced transcript variants have been found for this gene, but the full-length nature of some variants has not been determined. [provided by RefSeq, Jul 2008] (NCBI Entrez Gene Database, 84678)

Increased expression (239):
CXCR5, CELF6, CSF1R, AKR7A3, SLC6A20, LRRC36, ATP2B3, SMIM5, CAMK2A, OR52H1, OR8D4, DHRS9, CNGB3, PAPOLB, OVGP1, ZNF835, SLC17A1, LOC122526780, MROH5, NPPB, SLC7A13, DMRT1, SPEGNB, FGF9, ITGAM,
COL20A1, GFAP, CCL5, ASB12, ZNF713, TRH, SH2D6, PDZD7, GRXCR2, HYAL4, NCF1, PKP1, PDIA2, PPBP, OR52A5, DIRAS2, GPR26, KCNE1, NUDT18, GALR2, SP6, KRTAP4-1, CHRNB3, SLC2A10, CCDC83,
CYP4B1, KHDC3L, RGPD3, TMEM217, C12orf71, RFPL3, SUSD2, GCKR, GUCY2F, UMODL1, TNFRSF9, CACNG1, C1orf141, ASPA, STRIT1, LRRC3C, MYH6, SAA1, C7orf57, UTS2, BARX2, LOC124909439, CLDN22, EXOC3L2, VCX3B,
OR2D3, C1orf232, CCNP, DYNLT4, TAS2R60, VGLL2, SPRR2A, CNGA3, HNF1A, LRRC71, PRR18, OR2L2, C1QL3, PRB1, OVOL3, HNF4A, EIF2B2, FAM187B, RNF17, UPK3A, SRMS, LRRD1, RLBP1, CCIN, ESR2,
TLR8, IL6, SCRT2, SLC22A25, ITK, TRIM63, CLDN5, CCDC17, SCG2, BTNL2, SERINC4, OR3A1, CPA5, DMBT1, CALML6, AGRP, TIPE2, RGCC, RNF222, HRCT1, KLK7, CFAP61, CNTF, WFDC10A, S100A14,
STAB1, BCL2A1, ADGRA1, QNG1, PTGIR, EDN3, BPIFB1, IGFBP1, ERICH6B, WFDC9, PCDHGB5, GP1BB, SLC25A52, ADAM2, GLT1D1, AMN, ACSBG2, HMGB4, TYR, ESPNL, TCF15, TNNT1, LAMB4, MAGEC3, TTC24,
ICAM2, SLC17A3, SRD5A2, BTG4, AMIGO3, TMEM221, LGALS12, CYP2D6, GPRC5D, LRRC31, MAGEA10, AGAP2, TMPRSS12, RANBP3L, SIGLEC11, CYP3A43, DAPL1, MSANTD1, XCR1, SMARCC1, RFPL4B, PXMP4, KCNJ10, NLRP10, TMEM106C,
LDB2, TSR2, TMEM208, RSRP1, LZTFL1, PARPBP, CYB561, ICA1, ERC1, STK16, ITPR3, IL23A, DEPTOR, CALB1, WASHC2A, GREM1, POTEF, CHCHD3, PTEN, ASCC3, OLFML1, AHSG, GARNL3, GJB7, TRAM1L1,
WWC1, ATOH7, RCL1, ALAS1, GEMIN7, ZNF253, KCNJ11, CPM, SLC26A3, UNC45A, TFAP4, LPL, ZNF211, ZFR2, ZNF33A, FAM163B, SLC35F6, SIGMAR1, NPM3, MAPK12, RIOX2, ALG10, UBE3D, PPARA, ID4,
EPHA4, CCDC82, DGKK, NQO1, GANAB, SYMPK, MAPKAPK3, TJP1, TRDN, FBXL14, C4orf46, MICU3, KPNA4, RYR1

Decreased expression (118):
RHOV, RSPH14, S1PR5, CDHR4, CATSPER4, ODR4, ARHGEF37, CD177, C16orf89, BMP8B, BCAS1, AMDHD1, TMEM233, KLLN, MYH15, ADAM21, GNRHR, AGT, TLE6, ZC3H11C, PVRIG, GLT6D1, SACK1D, PLIN1, ASB17,
HORMAD2, IL1R1, AGA-DT, TTC22, H4C2, UBE2L5, SRSF11, KIF1C-AS1, CTSF, KDM2B, HMBS, RAPGEF1, IGF1, NEDD1, KLK14, NLRP14, FAM13B, ISL1, VWA3A, ZNF697, ISYNA1, CLCN1, UAP1L1, CNOT2, TNFRSF10C,
CCDC183, RAB27B, MYRIP, RGPD2, STAC2, INPP5J, CCDC184, NSUN4, COMMD10, SCAMP5, NFIL3, FANCB, WBP11, KLHDC8B, POC5, UGGT1, NAP1L2, SEMA6B, RGL1, JAK2, MAOB, NEDD4L, GNG3, ZNF419, CYP3A5,
SETD3, EIF4ENIF1, GPR18, C22orf23, PLEK2, FAM163A, IER3IP1, HAUS1, KLHL42, CAB39L, MEGF9, MSANTD7, DDHD1, HRK, ALKBH8, RABGAP1, AURKB, PNMA8C, DNAI1, RAB37, KCNK1, PDF, SNX31, OAZ3, CACNG2,
SLC33A1, KLHL24, ST3GAL6, MOB1A, WAC, EIPR1, GRIK1, MCAM, ZMAT5, NAV3, PSMD4, RPRD1A, PROK2, ARPC1B, RNF19A, MYEF2, NDC1, PRDX5
